Set: CPC006 A375 6H-pf 750-80.0
Species: Homo sapiens
Database: Enrichr library LINCS L1000 Chem Pert
Set type: genes differentially expressed after treatment with a drug or compound
Resource: https://clue.io/

Up-regulated or higher (23):
- ANP32A (acidic nuclear phosphoprotein 32 family member A)
- ARFGAP1 (ARF GTPase activating protein 1)
- HSD17B11 (hydroxysteroid 17-beta dehydrogenase 11)
- MAIP1 (matrix AAA peptidase interacting protein 1)
- DYNC2LI1 (dynein cytoplasmic 2 light intermediate chain 1)
- CEP76 (centrosomal protein 76)
- CAV2 (caveolin 2)
- CPA4 (carboxypeptidase A4)
- C2CD5 (C2 calcium dependent domain containing 5)
- GYS1 (glycogen synthase 1)
- C5 (complement C5)
- MNAT1 (MNAT1 component of CDK activating kinase)
- JUN (Jun proto-oncogene, AP-1 transcription factor subunit)
- DLEC1 (DLEC1 cilia and flagella associated protein)
- SHB (SH2 domain containing adaptor protein B)
- CCL25 (C-C motif chemokine ligand 25)
- HACD3 (3-hydroxyacyl-CoA dehydratase 3)
- CBLL1 (Cbl proto-oncogene like 1)
- GRN (granulin precursor)
- CACYBP (calcyclin binding protein)
- KIAA0753 (KIAA0753)
- ADH5 (alcohol dehydrogenase 5 (class III), chi polypeptide)
- GHR (growth hormone receptor)

Down-regulated or lower (11):
- ABCA6 (ATP binding cassette subfamily A member 6)
- ADRA1A (adrenoceptor alpha 1A)
- AICDA (activation induced cytidine deaminase)
- AMPD2 (adenosine monophosphate deaminase 2)
- APPBP2 (amyloid beta precursor protein binding protein 2)
- EGFR (epidermal growth factor receptor)
- H4C4 (H4 clustered histone 4)
- HROB (homologous recombination factor with OB-fold)
- NTRK2 (neurotrophic receptor tyrosine kinase 2)
- RPN1 (ribophorin I)
- USP1 (ubiquitin specific peptidase 1)
